NR2C1 knockdown 96h MCF7
Homo sapiens, Enrichr library L1000 Kinase and GPCR Perturbations

Set type: genes differentially expressed after knockdown, knockout, mutation or overexpression of the named gene
Resource: https://clue.io/

Up-regulated or higher (300):
SLC52A1, SENP3, PLSCR2, GTPBP10, ANKMY1, ACSM5, OR1E1, SPIN2A, NPY6RP, NCAPH2, ELAC1, ZNF273, UBXN1, CELSR1, IL36A, LILRB5, BAHD1, TACR3, ANO2, C22orf31, ZNF682, OR6A2, CCDC177, TRPV4, RPS6,
MATN1, CHRNB4, CABP5, FBXO11, ZFTRAF1, FMO6P, BCO1, OR5I1, ZNF696, NDUFAF7, CYLC2, ALDH1L1, SUGP1, PPBPP2, CCDC57, HOXA2, NCR2, EFNA5, NOL12, SLC2A4, FOXD2, SMG6, HOXA3, HLA-DOA, NCR3,
CHST5, PLEKHF2, PPIL2, NAA40, PDSS2, CEP63, IFNAR1, LRRN2, TAS2R13, LLPH, HTR7, FGF21, GPR75, GFM1, CYP7A1, ULBP1, FGF6, KCNC3, ZSCAN2, PLAA, RPL35A, PDHA2, PPARA, SLC8A1, SOX2,
SEC63, SPATS2, CES2, DYNC2LI1, SEC14L3, LOC100506571, ADH7, ATP9B, MAGEB3, PYHIN1, TSHB, PCDHA10, PSPN, PPM1G, REEP4, ACVRL1, FOXN3-AS2, IKZF1, ZNF334, HESX1, ACR, HUWE1, KLKB1, PFKFB1, IFNA21,
NUP214, OR2B6, CAPN10, NTNG1, ADTRP, PPY2P, PLA2R1, CYP11B1, IL9R, VSTM4, NLRP1, TP73, HAAO, TRMT2A, CNTN6, CLDN11, EXO5, MAPK10, CYP2D6, ANGPT4, GRTP1, OR2S2, PLCH1, ZNF76, NR2E3,
ZNF44, LY6G6E, ADRA2B, PDE6G, CRYBB2P1, SNTG2, RNF31, SMIM2, ZNF695, RAD52, RIPPLY3, TBL1Y, SPACA1, CTIF, KCNA10, PCDHGA11, USP2, COL4A3, DLGAP1, IL36R, SLC5A5, H3C12, GPR50, ORC3, ESRRA,
RREB1, DCAF15, EEF1B2, KCNIP2, ERMAP, PPP2R5A, INSL6, ARHGAP24, SPTB, ZC3H3, HCN4, RENBP, TSPO2, ACAP2, ANP32CP, CHRM5, ZFHX2, TAAR2, RMND5A, PDPR, TSC2, OBP2A, LCOR, C14ORF56, OR11A1,
PCDHA6, OXCT2, MGAT3, TBCCD1, UBE4A, GNRHR, DTX3, ABCC9, PUF60, TMEM94, NEK3, AAAS, NYX, ELP1, ATF7, ADGRF1, SARS2, HNF4A, SPR, MAML3, ZNF407, RAB6A, CNTNAP3B, CLTCL1, RLBP1,
LAMB4, NFKBIB, ZNF219, MAP2K7, KANK3, ADCY9, ZZEF1, ENOX2, HNF1A, OR7A5, ZNF79, GAB1, RAPGEF3, ARFGAP1, TTC31, OR10J1, NEUROD4, HNRNPA2B1, SOX13, TADA2A, CHRNA4, RGS12, MAU2, SBF1, INPP5J,
ZNF3, ZBTB40, ING2, PRDM11, ZNF136, ZNF518A, RNPEPL1, KRIT1, RNF216, MTARC2, HBB, BRF2, MAP3K13, STRN, NPY4R, IFT54, MYO15A, LMF2, POU4F1, MYO15B, COLQ, PLEKHG3, MCM3AP, GTPBP1, DCLK2,
PDE6B, EMX1, ASCL3, ARHGEF15, PLEKHG6, CRHR1, EPHA1, MYO7A, FN3K, NAV3, GAS8-AS1, RASSF9, SPX, MT1X, RHBDL1, ABCA4, STARD8, CA1, ENTREP2, CSK, CHRNB3, TNPO3, MTRF1L, OR3A1, PRX,
KIF25-AS1, OR10H1, METTL2B, POT1, HOXA7, UBOX5, POLL, NIPAL3, BTG3, DOK2, MIP, CREBBP, POU3F3, PROSER1, FAM76A, NBR2, MROH7, OLAH, MKRN3, KLHL35, LRIT1, GPR132, CACNG5, NGDN, DRC11

Down-regulated or lower (300):
ACTG1, ADAM18, ADAMTS8, ADARB1, ADRA1A, ADRB3, AGRN, AKAP8, AKIRIN2-AS1, ALOXE3, AMELX, ANKRD36BP2, ANP32A-IT1, AP4E1, APBB1, ARMC9, ARPP19, ASIC2, ASIP, ATAD5, ATAT1, ATP1B4, ATP5F1E, B3GALT2, BLZF1,
BMP10, BRD7P3, BRSK2, BTD, C1orf159, C1QL1, C2CD2L, C3orf18, C8orf44, CACNG1, CADPS, CAMK4, CATR1, CCDC15, CCDC82, CCKAR, CD5, CDC14A, CDK13, CDY1, CEP97, CERNA1, CFAP68, CNGA3, CNKSR2,
COLEC10, CORT, CPS1-IT1, CRH, CROCCP3, CRYGD, CT62, CTAGE1, CYLC1, CYTH3, CZIB, DDX25, DENND6B, DGKE, DMWD, DNASE2B, DOC2A, DSTYK, DYM, EEA1, EIF3F, EPHA5, ERC2-IT1, ERP29, ERP44,
ETV2, FAM149B1, FAM182B, FAM204A, FBXO42, FEV, FGF23, FNDC3A, FOXL1, FSTL4, G3BP1, GABRR1, GAD2, GALR1, GAN, GDAP2, GIT2, GLRA3, GNAT2, GNAT3, GOLGA8G, GPR135, GPR32, GRIK2, GRM1,
GRM3, GRM7, GRM8, H1-6, H4C2, H4C6, HLA-DRB4, HMGB1, HOXD9, HPCAL4, HRH4, HS3ST3B1, ID2B, IDS, IFNA16, IL11, IL17A, IMPG1, INVS, JPH2, KCNAB3, KCNH1, KCNQ3, KLHL23, KNL1,
KRT33A, KRT33B, KRT38, KRTAP4-7, LINC00328, LINC00474, LINC01587, LINC01711, LOC100130331, LOC100130741, LOC100287483, LOC100505960, LOC1720, LOC51145, LONRF3, LRRC14, LRRC41, MAN1A2, MED27, MEPE, MFAP3, MINAR1, MORC1, MRE11, MTMR7,
MUL1, MYCNOS, MYH1, MYH7B, MYL10, MYOG, N4BP2L2-IT2, NAG18, NCR1, NCSTN, NDST1, NDUFAF5, NPAT, NPHP1, NTN1, NUDT7, OPRM1, OR12D2, OR1A1, OR1D2, PACC1, PARVA, PAX4, PBOV1, PBRM1,
PCDH1, PCDHA5, PCDHB12, PCDHB3, PCDHB6, PCDHB8, PCDHGA3, PDE6C, PDGFB, PDZD7, PEA15, PHOX2A, PIGK, PKD1L1-AS1, PLA2G2F, PLP2, PNLIPRP1, PPIA, PPIC, PPP1R3A, PRAMEF11, PRDM9, PREP, PRKN, PRO2012,
PRY, PSG1, PTPRJ, PURG, PVT1, RAD21L1, RASSF8, RAVER2, RERE, RGS3, RGS6, RNF2, RNF8, RPA4, RPL11, RPL12, RPL13A, RPL18, RPL3, RPS14, RPS16, RPS2P45, RRN3P1, RSU1, RUNX2,
SART3, SCAND2P, SCGB1D1, SCN4A, SDF4, SEMA4F, SERHL2, SGCD, SIRT4, SLC22A13, SLC24A2, SLC25A6, SLC49A3, SLC4A7, SLC5A4, SLC9A7, SNAPC2, SNTB2, SNX6, SORT1, SOX14, SOX30, SPRYD7, SRCAP, SSH1,
SSR2, STAMBPL1, SYCE1L, SYDE1, SYN3, TADA3, TAS2R8, TCP10L3, TIGD6, TMC7, TMOD2, TNKS, TNR, TRIM48, TRIM62, TRIO, TRMT44, TRMT9B, TRPC5, TRPV5, TSNAXIP1, TSPAN2, TTC33, TTTY2, UBA52,
UNC93A, USP49, VENTXP1, VIPAS39, VPS45, YTHDC2, ZBED8, ZFP2, ZKSCAN8, ZNF112, ZNF154, ZNF157, ZNF197, ZNF235, ZNF236, ZNF286A, ZNF355P, ZNF362, ZNF41, ZNF460, ZNF471, ZNF484, ZNF550, ZNF749, ZNF81
